Organism: Homo sapiens
Source: Enrichr library LINCS L1000 Chem Pert
Set type: genes differentially expressed after treatment with a drug or compound
Resource: https://clue.io/

Up-regulated or higher (51):
ABHD2, ACTL7A, ADCK2, AHNAK, APOF, ARHGAP12, ATP2C1, ATXN2L, BBIP1, C10orf95, CACNA1I, CAST, CHIC2, CLN8, CRHR2, CRTAP, CYP1A2, DICER1, DNAH9, DTNA, F11R, FBLN2, GLUL, HAVCR1, HERC6,
HOXC13, HPGD, IER3, IMPG1, ITGB3, ITSN1, KATNA1, NOP14-AS1, NOX4, NQO2, NUCB2, NUDT21, PLSCR2, PLXNB1, POLR3F, PRX, RFX1, RNASEH2A, SLC29A1, SLC30A10, SLC38A6, SLC38A7, SOD2, SPINK2, SRPK3,
ZNF79

Down-regulated or lower (130):
- RRN3 (RNA polymerase I transcription factor RRN3)
- CPS1-IT1 (CPS1 intronic transcript 1)
- ZP2 (zona pellucida glycoprotein 2)
- EIF5A2 (eukaryotic translation initiation factor 5A2)
- ZNHIT3 (zinc finger HIT-type containing 3)
- RARB (retinoic acid receptor beta)
- OGT (O-linked N-acetylglucosamine (GlcNAc) transferase)
- GABRR2 (gamma-aminobutyric acid type A receptor subunit rho2)
- AP1S2 (adaptor related protein complex 1 subunit sigma 2)
- AP1S1 (adaptor related protein complex 1 subunit sigma 1)
- ZZEF1 (zinc finger ZZ-type and EF-hand domain containing 1)
- MAGEB2 (MAGE family member B2)
- C6orf62 (chromosome 6 open reading frame 62)
- ARTN (artemin)
- PAGR1 (PAXIP1 associated glutamate rich protein 1)
- CHTOP (chromatin target of PRMT1)
- CLEC11A (C-type lectin domain containing 11A)
- AMPD1 (adenosine monophosphate deaminase 1)
- NPBWR2 (neuropeptides B and W receptor 2)
- PLK1 (polo like kinase 1)
- DNAJC6 (DnaJ heat shock protein family (Hsp40) member C6)
- BMP3 (bone morphogenetic protein 3)
- LAMA3 (laminin subunit alpha 3)
- ASGR2 (asialoglycoprotein receptor 2)
- MTCL1 (microtubule crosslinking factor 1)
- CCT8L2 (chaperonin containing TCP1 subunit 8 like 2)
- APOE (apolipoprotein E)
- DBP (D-box binding PAR bZIP transcription factor)
- CCND1 (cyclin D1)
- ARRB2 (arrestin beta 2)
- COPS8 (COP9 signalosome subunit 8)
- POLR1HASP (POLR1H antisense, pseudogene)
- C2 (complement C2)
- CALCRL (calcitonin receptor like receptor)
- H2BC5 (H2B clustered histone 5)
- EIF2B2 (eukaryotic translation initiation factor 2B subunit beta)
- ZYX (zyxin)
- FSTL3 (follistatin like 3)
- CAPN6 (calpain 6)
- BRD4 (bromodomain containing 4)
- CLCN7 (Cl-/H+ antiporter 7)
- DDX27 (DEAD-box helicase 27)
- CCKBR (cholecystokinin B receptor)
- CEACAM1 (CEA cell adhesion molecule 1)
- PPP1R7 (protein phosphatase 1 regulatory subunit 7)
- PNLIPRP2 (pancreatic lipase related protein 2 (gene/pseudogene))
- COPZ2 (coat protein complex I subunit zeta 2)
- ZRSR2 (zinc finger CCCH-type, RNA binding motif and serine/arginine rich 2)
- KCND3 (potassium voltage-gated channel subfamily D member 3)
- ASB4 (ankyrin repeat and SOCS box containing 4)
- RACK1 (receptor for activated C kinase 1)
- CDC14A (cell division cycle 14A)
- DDAH2 (DDAH family member 2, ADMA-independent)
- AVL9 (AVL9 cell migration associated)
- FDFT1 (farnesyl-diphosphate farnesyltransferase 1)
- ZPBP (zona pellucida binding protein)
- WDR83OS (WD repeat domain 83 opposite strand)
- NUP133 (nucleoporin 133)
- DLEC1 (DLEC1 cilia and flagella associated protein)
- LMTK1 (lemur tail kinase 1)
- LONRF3 (LON peptidase N-terminal domain and ring finger 3)
- NRTN (neurturin)
- CGA (glycoprotein hormones, alpha polypeptide)
- FAM53B (family with sequence similarity 53 member B)
- CACNB1 (calcium voltage-gated channel auxiliary subunit beta 1)
- NRF1 (nuclear respiratory factor 1)
- ATG9A (autophagy related 9A)
- OR2J3 (olfactory receptor family 2 subfamily J member 3)
- PTGDR (prostaglandin D2 receptor)
- TOP2A (DNA topoisomerase II alpha)
- NAXD (NAD(P)HX dehydratase)
- CAV1 (caveolin 1)
- ST3GAL6 (ST3 beta-galactoside alpha-2,3-sialyltransferase 6)
- CHRNG (cholinergic receptor nicotinic gamma subunit)
- NTRK2 (neurotrophic receptor tyrosine kinase 2)
- ITGB3 (integrin subunit beta 3)
- COL1A1 (collagen type I alpha 1 chain)
- MYC (MYC proto-oncogene, bHLH transcription factor)
- HMBS (hydroxymethylbilane synthase)
- CCZ1 (CCZ1 vacuolar protein trafficking and biogenesis associated)
- ZNHIT2 (zinc finger HIT-type containing 2)
- ITCH (itchy E3 ubiquitin protein ligase)
- ACAT2 (acetyl-CoA acetyltransferase 2)
- GABRG2 (gamma-aminobutyric acid type A receptor subunit gamma2)
- NRSN2 (neurensin 2)
- PLEKHJ1 (pleckstrin homology domain containing J1)
- CPS1 (carbamoyl-phosphate synthase 1)
- BBS10 (Bardet-Biedl syndrome 10)
- ZSCAN16 (zinc finger and SCAN domain containing 16)
- MBNL2 (muscleblind like splicing regulator 2)
- PMPCA (peptidase, mitochondrial processing subunit alpha)
- CERS4 (ceramide synthase 4)
- RASGRF1 (Ras protein specific guanine nucleotide releasing factor 1)
- KHDRBS3 (KH RNA binding domain containing, signal transduction associated 3)
- ZNF839 (zinc finger protein 839)
- AZGP1 (alpha-2-glycoprotein 1, zinc-binding)
- USP1 (ubiquitin specific peptidase 1)
- FBXO9 (F-box protein 9)
- E2F2 (E2F transcription factor 2)
- PMP22 (peripheral myelin protein 22)
- B4GALT7 (beta-1,4-galactosyltransferase 7)
- PRY (PTPN13 like Y-linked)
- ZSCAN12 (zinc finger and SCAN domain containing 12)
- ZNF787 (zinc finger protein 787)
- OPLAH (5-oxoprolinase, ATP-hydrolysing)
- EPS8 (EGFR pathway substrate 8, signaling adaptor)
- MFSD1 (major facilitator superfamily domain containing 1)
- RBM15B (RNA binding motif protein 15B)
- APOC4 (apolipoprotein C4)
- ZNF79 (zinc finger protein 79)
- ZNRF4 (zinc and ring finger 4)
- ALOX5AP (arachidonate 5-lipoxygenase activating protein)
- BFAR (bifunctional apoptosis regulator)
- NR2F6 (nuclear receptor subfamily 2 group F member 6)
- PIK3R3 (phosphoinositide-3-kinase regulatory subunit 3)
- PTGDR2 (prostaglandin D2 receptor 2)
- ZNF84 (zinc finger protein 84)
- ZNHIT6 (zinc finger HIT-type containing 6)
- TEAD3 (TEA domain transcription factor 3)
- CDHR1 (cadherin related family member 1)
- HCG4 (HLA complex group 4)
- CSN2 (casein beta)
- ZNHIT1 (zinc finger HIT-type containing 1)
- HADHA (hydroxyacyl-CoA dehydrogenase trifunctional multienzyme complex subunit alpha)
- DRD1 (dopamine receptor D1)
- BLVRA (biliverdin reductase A)
- ZNF783 (zinc finger protein 783)
- ENTREP3 (endosomal transmembrane epsin interactor 3)
- MAPKBP1 (mitogen-activated protein kinase binding protein 1)
- LSM14A (LSM14A mRNA processing body assembly factor)

Gene set: CPC017 SKB 24H-ly 320135-10.0
